Fluvoxamine (maleate)_AsPC-1
Homo sapiens, Harmonizome dataset Tahoe Therapeutics Tahoe 100M Perturbation Atlas

Fluvoxamine (maleate) perturbation in AsPC-1 cell line (Tahoe Therapeutics)

Set type: drug perturbation
Association: gene-drug perturbation associations by differential expression of gene following drug perturbation
Measurement: gene expression by RNA-seq

Increased expression (100):
NDRG1, MAP4K4, EFNA5, IGFBP3, FMNL2, ABTB3, HIVEP2, FLNB, HSP90AA1, HSPA8, GBE1, BMP6, TGM2, PPARD, FTH1, ASAP1, MSN, PIP4K2A, ATP2B1, MBOAT2, TLN1, EGFR, SRRM2, PLEC, HSP90AB1,
BNIP3L, ASAP2, EXT1, FLNA, PMM2, CD44, CHST11, MT2A, PTPRF, DSPP, BCAR3, INTS6, EFNB2, THSD4, ERRFI1, ENTPD7, MACF1, DOCK5, ELL2, ZMIZ1, ATP2B4, HIPK2, GRB10, ZHX2, APBB2,
MYH9, JARID2, MYO5B, TPM3, MCL1, ABTB2, MAP3K20, HMGA2, ZSWIM6, DNAJC5, ZNF638, DOCK1, RAI14, SAMD4A, MBNL1, ETS1, EIF5, AHNAK2, TBC1D15, ACTN1, PAG1, MICAL2, NRIP1, KLC1, BMAL2,
CSNK1A1, AKAP12, GRAMD2B, EIF3A, SON, NIPA1, NTSR1, RUNX1, VEGFA, CAPRIN2, STRIP2, SPTAN1, LAMB3, ATP13A3, OGT, QTMAN, RAPGEF2, SLC25A37, CTBP2, HSPH1, AGPAT4, SFPQ, SIPA1L1, VTI1A, RASA3

Decreased expression (100):
CD55, GAPDH, PABPC1, MUC17, LMO7, POTEF, ARPC1A, F3, BAIAP2L1, TPT1, HMGA1, PTMA, YWHAZ, TMSB10, KLK10, GPRC5A, RABGEF1, EPS8, S100A10, VIM, ACTG1, TAX1BP1, DSG2, VCAN, TMBIM1,
ARL6IP1, TM4SF1, PERP, CEACAM6, PTPRR, ARPC1B, LOC112694756, EMP1, ADAM9, RAB1A, LPGAT1, S100A4, ERO1A, SQSTM1, SLC20A1, VCL, CD2AP, ITGB1, LAMA4, TXNRD1, LMTK2, UBC, SLC38A2, S100A6, EGR1,
GNAS, LY6E, WASF2, ITPRID2, UBE2H, EZR, LDHA, SPAG9, SLC35F3, KCMF1, MYOF, RPL34, NPSR1, KRT8, B2M, SMURF1, FNDC3B, RTN4, FOSL1, PRSS3, PSD3, PLAUR, HYCC2, RAD21, ACTN4,
TRA2A, TSC22D2, SLMAP, CDH17, RIOK3, KRT18, ANXA2, ITGB4, CEACAM5, CD59, PGK1, JMJD1C, RPL8, TPM4, DIAPH2, COL17A1, NEK7, RABGAP1L, RHPN2, ITGA6, KRT19, B4GALT5, TMEM263, EIF1, SBF2
